Organism: Homo sapiens
Source: Harmonizome dataset NIBR DRUG-seq U2OS MoA Box Gene Expression Profiles
Set type: drug perturbation
Association: gene-drug perturbation associations by differential expression of gene following drug perturbation
Measurement: gene expression by RNA-seq

Increased expression (18):
- MT2A (metallothionein 2A)
- FAU (FAU ubiquitin like and ribosomal protein S30 fusion)
- UPP1 (uridine phosphorylase 1)
- RPLP2 (ribosomal protein lateral stalk subunit P2)
- RPL36 (ribosomal protein L36)
- NME1 (NME/NM23 nucleoside diphosphate kinase 1)
- RPS26 (ribosomal protein S26)
- RPS13 (ribosomal protein S13)
- EIF4EBP1 (eukaryotic translation initiation factor 4E binding protein 1)
- RPS10 (ribosomal protein S10)
- RPL30 (ribosomal protein L30)
- NDUFB9 (NADH:ubiquinone oxidoreductase subunit B9)
- RPS7 (ribosomal protein S7)
- NDUFB11 (NADH:ubiquinone oxidoreductase subunit B11)
- NDUFS4 (NADH:ubiquinone oxidoreductase subunit S4)
- LAMTOR2 (late endosomal/lysosomal adaptor, MAPK and MTOR activator 2)
- ZNF593 (zinc finger protein 593)
- TRMT112 (tRNA methyltransferase activator subunit 11-2)

Decreased expression (5):
- COL1A1 (collagen type I alpha 1 chain)
- KRT17 (keratin 17)
- MAFK (MAF bZIP transcription factor K)
- CRYAB (crystallin alpha B)
- CLU (clusterin)

Gene set: BC-85-QR33_1uM
Dose=1uM, Encorafenib, Mutant Raf kinase B Inhibitors targeting BRAF (Novartis, 50922675)
Link: https://pubchem.ncbi.nlm.nih.gov/compound/50922675
